Organism: Homo sapiens
Source: CM4AI KOLF21J CRISPRi Gene Perturbation Atlas, Harmonizome

Up-regulated genes (232):
KHDC1, SLC38A1, KCNJ8, NRG3, RBP4, CFAP184, KCNJ5, NR4A3, ADGRG7, TEX53, OR1C1, INTS9, SMTNL1, TMPRSS5, LTBP1, THSD8, LILRB3, SCNN1G, IL1B, FNDC3A, MPZL1, FOXA2, GBP6, DRD4, MTUS2,
LPA, VAMP8, PDZRN4, KRT80, CFAP65, LGALS4, LRRC43, CAP2, MAP6D1, ORM2, MACC1, NPIPB7, SHOX, RASEF, SLC25A4, KIAA1755, C15orf62, PLN, ERCC6L, CLCNKA, AGTR1, FAM43A, TSGA13, LRRC20, ROBO4,
SLC22A23, POU5F2, AOC3, TASP1, FAM240C, TLR8, KHDC1L, GCSAM, CCL19, EXOC6, HGD, CLDN34, PPP1R1B, DEUP1, IGIP, CXCR4, RNF113B, CSNK2A3, SH2D7, SLC35G5, TAS2R19, LOC107986837, ZNF827, SCIMP, OR52E4,
TEX101, FPR1, AHNAK2, APOF, SORBS2, SYPL2, MMP20, ALOX15, RBFOX1, ASB10, AK8, SCGB1A1, KCNE2, ROR1, UBE2L5, C1orf216, TMPRSS11F, MYADML2, HELB, PTPN22, TP53I13, MAP2, NHLRC4, FHL5, CDK14,
DEFB134, GADL1, CTXN2, BDKRB1, ERCC6, DEFB1, TSPAN1, OR10A4, VSX2, SLC22A9, COG2, LRBA, LPCAT4, SPDYE21, ADPRHL1, TEX19, GUCY1A1, ZC3H11B, FIGN, NOXA1, ACP4, AZIN2, USP38, CARD14, PM20D1,
SLCO2B1, ACVR1B, SH2D6, GPX3, PCDHGA9, PRRC2A, ZNF705D, CEP78, KHDRBS3, LIPH, ABCB11, PPM1H, FMO2, SETDB1, C2orf92, XCR1, IL10RA, PAX6, NCR3LG1, GOLGA8K, ZBED6, RTN1, GAB2, SLC22A25, MPI,
KRT81, SCN9A, MINDY4B, PPP1R42, DGAT2L6, SRD5A2, ARL13A, ELOA2, TPR, PLAC8, NSUN7, TBATA, ACAN, EPPIN, IMPG1, HSD17B13, DDX4, FAM228A, NCR3, TRIM7, GPAT2, GATA2, PCDH9, HAO2, PPP2R2B,
FPR2, PGLYRP2, NPPC, PARP3, SULT6B1, CHRNB3, HES7, FEZF1, ZBP1, ADAM18, ASTN2, POU4F1, NTMT2, YIPF7, CPZ, OR4D1, IRF8, NT5DC2, ZFP57, OR3A1, PTX3, KCNK9, OSGIN1, CLCC1, MPP4,
SLC38A11, OR56A4, PIWIL2, LEP, NFILZ, NPPB, ABCA13, EDN3, DPH6, EGR2, ARL14EPL, KCNK13, OTOA, LRRC61, C11orf16, NPIPB5, TTC36, TFAP2A, C19orf38, ACSS3, SERPINB8, GMCL2, SLC25A31, TTLL1, POSTN,
RAD21, FCER1G, C5orf46, HECTD4, CLEC20A, SHISA2, ALOX15B

Silenced gene: SNAI1
